Organism: Homo sapiens
Source: Harmonizome dataset CM4AI KOLF21J CRISPRi Gene Perturbation Atlas
Set type: gene perturbation
Association: gene-gene perturbation associations by differential expression of gene A following perturbation of gene B
Measurement: gene expression by RNA-seq

Increased expression (277):
PTPRH, MS4A4E, SLC26A4, LRRTM2, CD19, CYP2E1, TXNDC8, CD160, EPPIN, SLC25A45, AADACL2, OLIG2, SCGN, CHRND, PRB4, OAS3, PCDHA5, TM6SF1, ISM2, ACTRT3, SLC22A16, COL19A1, CST11, MYBPHL, CARD16,
UCN2, SLC39A5, TAS2R10, PRDM13, BMP5, KISS1R, SP6, CYP7A1, TNFSF9, CHRNA10, TLDC2, COL2A1, ERAP2, DIO1, OXT, BRINP2, SFTPB, ABCG4, DRP2, PTGER4, TDRD1, LRRC10B, LCN10, MOGAT3, CD68,
MROH6, TWIST1, LOC114841035, DNAAF8, MATCAP2, DNAI7, TENT5C, STYXL2, ELFN2, ZNF726, TAF9B, SLC2A7, IQCF3, SLC25A2, CFAP119, MINAR2, FAM240C, RBM33-DT, CIMAP1D, LINC02798, INSYN1, H2BW2, TENT5D, DUSP29, CABCOCO1,
JAML, BNIP5, ASB9, SELL, TPTE, NHLRC4, IL6, DNASE2B, ZIC4, ULBP3, AXDND1, CD48, THPO, NXPE2, CLDN2, GZMM, MIP, REP15, ABCA9, CLEC6A, OSTN, LTK, WNT9B, TAS1R2, SAA2,
GSC, CDK5R2, OR2L2, TLE6, SIX6, OTP, GFI1B, LRRC32, NT5C1B, RPA4, IL17REL, GAL3ST2, DMRT3, KCNK4, KCNK9, GBA3, CASS4, KRT17, ALOX15B, TBC1D26, CALML6, PRSS51, PRSS57, KCNA1, ANKRD62,
SCGB1A1, BHMT, HAMP, NOG, WFDC8, SPMIP9, PRDM9, TAF7L, PRPH, PCDHGA7, KCNN4, DSC1, CHI3L2, GOLGA6A, CAMK2B, KAZALD1, OTC, PRR35, KCNS1, C11orf97, PKHD1L1, CYP2A6, KLF1, KLF2, SLC7A9,
CER1, AMER2, VMO1, TMPRSS15, ACAN, NLRP5, CFP, TMEM52B, NLRP14, DCST2, ASCL2, SPINT4, GPD1, ADAMTS18, FXYD2, DCAF8L2, GOLGA8M, IL17D, LHB, CREB5, CPN2, TMEM86B, CYP2W1, GOLGA8Q, TMEM184A,
GREM1, NPM1, SLC10A4, IGSF22, BDKRB2, ATP5MG, POLR1E, PLCXD3, TCEAL4, CERS1, RPL35A, TOX2, MAN2C1, ECHS1, RPL9, LAMTOR5, ZNF329, TIMM13, UQCRFS1, UBA52, BTG1, ABHD14B, PYCARD, KHDC1, RETREG3,
UBA7, PURG, EHD4, DENND11, CSF1, TBX15, C7orf78, OSER1, IL6R, CFAP52, SCN7A, PARPBP, BBS5, PTPRM, NLE1, PGRMC1, ZNF367, H2AZ1, MYOT, IFNLR1, SNF8, PSME1, PTBP1, NOMO1, RPS8,
MRPS23, PPP1R35, TSHZ2, DUSP4, RPL3, ATP8B2, DNAI2, PLOD2, RTL4, OR4D1, PFN1, AMDHD2, NAXD, BEX4, FARSA, COX5B, USP11, POLR1D, MCOLN1, ADD3, ERMAP, RALGPS1, B4GALT4, GCLC, RFC1,
MRPL3, REX1BD, RUVBL2, PPIF, CLTA, GMDS, C15orf61, MRPL9, LGALS8, ARF1, EIF2D, MZT2B, ZNF157, TPM2, APBA1, DDAH2, SHC1, ZDHHC2, TUBG1, VAMP2, DDX46, NCDN, BRINP3, TPRN, SRSF7,
RANBP2, SPDL1

Decreased expression (131):
ANKDD1B, MMP28, SMIM24, BTBD6, BMP8A, SLC47A2, HORMAD2, TNC, ACOT1, CYP2C19, GPBAR1, LCN2, GPR75, ITGAM, FAM222A, GJB3, RASSF10, CMTM1, HTR1E, C1orf87, TUBB8, GPAT3, MZB1, BMP3, TM4SF18,
ABCC3, LCN15, USP50, SP140, TP63, ABHD1, CC2D2B, SNPH, RBM12, GPR173, LARP4B, HS3ST1, CLCN2, CXCL6, CLTC, TERF2IP, GPHA2, HUS1, QTRT2, NCAPD3, PTEN, CIPC, TSNARE1, ITFG2, JAG2,
SERTAD1, HSD11B2, CIZ1, PCBP2, CCDC32, LARS2, PSEN1, GLI3, CDIP1, DEF6, TUBGCP5, NSMCE2, SPATA21, PLAC1, NPFFR2, DAP3, SCN1A, PROKR2, KCNT2, SULT1A1, AGAP3, SLC30A1, DLGAP3, GSKIP, ERG,
WDR36, DTX3, KIRREL2, AK8, GDPGP1, DNAJB2, GLMN, OCLN, ZNF692, COMMD9, PIK3R4, RIN3, ZNF112, EGFL6, RGN, RPS6KL1, CD52, XPR1, ABCC2, UCK1, SPIN1, VPS25, BCL2, SPRY4, RPA1,
ATAD2B, BTBD2, MFSD2A, TEX9, TBC1D5, GRAMD2B, SMC1A, MAGI3, NPAT, GOLGA8A, NOS1, SNX8, LRRC42, MEDAG, MCM9, PFKFB3, PXN, TOGARAM2, MYO9A, NARS2, LRP5, EWSR1, USP32, ZNF782, POLR1A,
RNPC3, TJAP1, RGS12, AGO1, RAB3IP, SNCA

Gene list: DMKN
dermokine. This gene is upregulated in inflammatory diseases, and it was first observed as expressed in the differentiated layers of skin. The most interesting aspect of this gene is the differential use of promoters and terminators to generate isoforms with unique cellular distributions and domain components. Alternatively spliced transcript variants encoding different isoforms have been identified for this gene. [provided by RefSeq, Jun 2010] (NCBI Entrez Gene Database, 93099)
